BRD-K61105081_-666_A375_6.0_h_10.0_um
Homo sapiens, Harmonizome dataset LINCS L1000 CMAP Signatures of Differentially Expressed Genes for Small Molecules

Set type: small molecule perturbation
Association: gene-small molecule associations by differential expression of gene following small molecule perturbation
Measurement: gene expression by L1000 assay

Increased expression (63):
FOSB, SERPINA3, GLIPR1, ALDH1A3, CXCL8, THBS2, TPD52, CAV1, MCAM, GBP2, RPS11, SYNM, WWTR1, RPL38, ACKR3, MTA1, SEL1L3, IFI27, ABCA8, IL1B, GPRC5A, CSRP2, KRT8, SMAD3, 1060P11.3,
PRDX4, BST2, GSTT1, PDGFRA, LMCD1, SLC75A1, LAGE3, IER3, CHRDL1, CRYAB, LPL, CLEC3B, DYRK3, ISG15, MGP, KRT18, FHL1, DNAJC12, RCAN1, SKAP2, FABP7, HACD2, SLC26A2, GPM6B, SERPINB1,
S100A4, ADIRF, LIMCH1, TSPAN13, JCHAIN, PALLD, BTN3A2, CAV2, ATF3, SLC1A1, DNAJB2, S100A10, FEZ1

Decreased expression (15):
CCND2, SCD5, TRIM29, TIMM9, SHB, FBN2, CSTA, JAG1, TFPI2, TSPYL5, MPZL2, SDC1, CDC42EP3, WT1, SOX11
